Set: Entecavir (monohydrate)_LoVo
Species: Homo sapiens
Database: Harmonizome dataset Tahoe Therapeutics Tahoe 100M Perturbation Atlas
Description: Entecavir (monohydrate) perturbation in LoVo cell line (Tahoe Therapeutics)
Set type: drug perturbation
Association: gene-drug perturbation associations by differential expression of gene following drug perturbation
Measurement: gene expression by RNA-seq

Increased expression (100):
GPRC5A, FAT1, FLNB, THSD4, EZR, MYO1E, ITGA6, SLCO1B3, LMO7, PDE4D, ANXA2, MYOF, TBC1D8, EPS8, PKP2, ITGA2, VCL, PTPRG, IMMP2L, TXNRD1, RAD51B, AKAP13, TBL1XR1, PPFIBP1, PPP3CA,
PCBP2, PTPRR, MX1, SLC7A11, PTPRK, TRIM2, MUC13, WWC1, SPTBN1, FOXO1, POTEF, FOXP1, CALB1, DOCK5, CEMIP, ITPRID2, PHLPP1, CD55, GCNT3, EPHA2, ARHGAP26, LRBA, ZC3HAV1, RHPN2, RIGI,
RNF213, SHROOM3, LPP, PATJ, PRSS3, CLDN4, P3H2, STAT1, PRELID2, OXSR1, RIMKLB, CCSER1, DSG3, ASPH, PLSCR1, MSI2, SLC12A2, MPRIP, SERINC5, PHLDA1, DSPP, SERPINB1, TNRC18, MAML2, TMTC2,
MGAT5, TJP1, SH3RF2, KLF3, MYO1D, SLTM, CCNL1, PARD3, CTNND1, EEF1A1, KCNK1, EPB41L2, PELI1, MACF1, ROCK2, RAP1B, RABGAP1L, PARD3B, PKM, ARIH1, SLC6A20, TSC22D2, TC2N, CDC42BPA, PDLIM5

Decreased expression (100):
HSPA5, HSP90B1, TPT1, PTMA, RPS6, RPLP1, TMSB10, RPS8, RPL12, RPL34, CANX, RPS27A, RPL35A, RPLP0, RPS19, RPS24, RPS25, RPS13, GARS1, RPL31, RPL19, HDLBP, RPL8, RPS23, KDM3A,
RRBP1, GOLGA4, RPL26, RPL4, RPL23, AGR2, RPLP2, RPL27A, S100A9, RPS27, RPL11, RPL10A, PDIA4, PABPC1, ACTG1, RPS21, RPL37A, GFPT1, RPL37, RPL32, NAP1L1, RPS3, RPL5, RPS16, SEC61G,
RPL14, RPS11, RACK1, RPL18, SERF2, PIK3C2A, RPS29, RPS14, CCNI, COPB2, MDM2, RPL13A, TAF1D, FAU, PTGES3, RPL9, SF3B2, ST13, RPL38, RPL7A, RPL36A, H1-0, TMED2, ARL6IP1, GCC2,
IRF2BP2, SRP54, GAPDH, HSPD1, CALU, MXI1, OGA, YBX3, RPS5, RPL36, RPS20, RAD21, RPL36AL, ARF1, TMSB4X, SRP14, KLF5, RPL6, MINDY2, DDIT4, S100A10, RSL1D1, KRT18, MYL12B, RPL23A
